Set: CVB3_9Hour-Infection+U0126_None_GSE697
Species: Homo sapiens
Database: Harmonizome dataset GEO Signatures of Differentially Expressed Genes for Viral Infections
Study: GSE697
Link: http://www.ncbi.nlm.nih.gov/geo/query/acc.cgi?acc=GSE697
Set type: virus perturbation
Association: gene-virus associations by differential expression of gene following viral infection
Measurement: gene expression by microarray

Increased expression (300):
PDE2A, ACADS, CTCF, NFKBIA, CPSF4, GABRE, ATP6V1E1, GCAT, ID3, SAFB, CD59, H3C4, CCNG2, CCDC28A, H4C13, ADM, ISG15, TAB2, ZNF212, EXOSC10, EIF2B5, ZNF44, MAN2A2, MKNK2, SLC30A1,
DHRS3, EML3, MON2, CNKSR1, FOS, UBC, SUGP1, MAP3K4, MT1X, STX11, TAF5, ZNF20, XPA, RIOK3, COG4, DEAF1, RPL10, TCTA, RPS27A, NKTR, HOXC6, EIF4A1, ZNF133, GDF15, ZNF7,
KRTAP5-9, RPA3, MT1B, CSRP1, TNFRSF10D, RPL5, ITGB3BP, GRAMD1B, HMGB2, OSR2, RPS28, CCNE2, NUPR1, DHX38, SUGP2, PABPN1, RBM15B, PLCG1, NPRL2, SLC25A6, RNF19B, JMJD6, TSC22D2, RNF10, TGIF1,
BHLHE40, GAPDH, DNAJB9, BAZ2B, ATRX, SGSH, RAD54L, HNRNPA1, SFSWAP, PPP6R1, CDK11A, MRPS31, RPL27, BRD2, PPIE, RPL23, RPL36A, CLK1, SEC14L2, CIRBP, RPS16, RPS9, RPS6, FAM193A, WNT8B,
RECQL4, PIM1, RPL11, SMG5, PIGA, IFIT3, COX7A2L, CKB, SOX4, RPS23, WBP4, TSN, DNTTIP2, MARS1, RANBP6, FASTK, H2BC10, MTF2, TRMT1, LCAT, MMP12, MRFAP1L1, RACK1, GUSBP11, GPX1,
PUF60, DNMBP, KCTD7, COQ9, YAF2, VEGFA, NOTCH3, SFI1, DDI2, CGRRF1, ATF4, WDR62, N4BP1, NOP56, CRY2, DOLPP1, H2AC15, H2BC13, MMACHC, ME3, RPS19, TERF2IP, RAB11FIP5, HARS2, FOXO1,
PDHX, RSRC2, RNF103, GPRC5A, GADD45B, SIGLEC7, RPS4X, PUM3, POLD4, AKAP13, VPS9D1, FNDC3A, WNT4, CCNT2, ATP6V0D1, TARBP1, PLK2, CITED2, RHEB, GABARAPL1, HBP1, LETMD1, TRAIP, CEBPG, SLC3A2,
DDB2, AP3D1, AP3M2, MPHOSPH10, PRRC2C, SFPQ, NR1H2, RPS17, COPS8, CROCC, PKD1, RPL10A, NAPG, CDT1, GUSB, RPL9, CCN1, CSNK1E, MKLN1, BDNF, RPS5, PPP2R2A, CEBPD, RPRD2, ELOB,
TNFAIP3, EXOSC2, AIRE, CCND2, PRPF18, GTF2H4, CARS1, SPRY2, H2BC14, RPLP0, IFNA10, WDR18, PARN, TCF12, SPECC1L, ALDH1A3, MT1H, H2AX, GADD45A, RPL14, ERCC6, NR4A1, POGZ, HSF2, MICAL3,
GEM, DIDO1, TCF25, MPP1, BLM, NRG2, ARHGAP44, PIEZO1, BTF3, PTGS2, RPL15, ITGA4, CACNA1E, RXRB, IER3, CRADD, IFT20, RPL12, KHDRBS2, H2AC17, TAF1A, CD79A, HSF1, H4C3, EIF5B,
COPS6, NXF1, UVRAG, ZC3H14, BCL7B, MRTFA, DNAJB6, ZFAND5, PHGDH, KLF5, MAMLD1, AARS1, H1-10, MAST4, DDX52, ACAN, HES1, INSL4, BNC1, IL11RA, HMG20B, ASCC2, EPAS1, PPEF2, ALPP,
UMPS, MADD, RBP3, RPS8, ZFYVE9, MAPT, SIKE1, ITGB2, GNL2, TNS2, SFT2D2, AMOTL2, PARP2, CASP7, CTTN, METTL1, RPS3A, ZNF189, NIPBL, MAPK13, LINC03124, IER2, RPS10, TAFAZZIN, EIF4A2

Decreased expression (300):
TRAM2 STXBP1 KIDINS220 TAX1BP3 IGF2BP3 URI1 SLC35A1 STMN1 ITGB5 ATP1B3 TM9SF4 KDELR1 RTL8C GET1 TUBA1B PLPP2 PTPRA KDELR2 SLC25A1 NDUFB3 SNRPD1 MINPP1 TYRO3 BTN3A2 PES1
LPCAT1 PFAS FRYL DEXI CELSR2 RUSC1 BNIP3 ETF1 DHCR7 APLP2 SNU13 ENTPD6 SERINC5 CREM TMX1 FKBP4 MBOAT7 PHB1 RAB11A SFN RNF4 TOR1B FIBP EIF6 PSMD12
UBE2G2 MARCKSL1 HLA-G PCLAF PIM2 VPS13B TLE5 SRD5A1 DNAJB1 SCAMP3 ADGRG6 PGRMC1 NME2 CBR1 TSPAN4 NHERF1 GLUD1 TXNIP TCP1 TMEM158 PPL COL4A5 SYNE2 ACOX3 PPP1CA
PSMD2 SERPINB5 DRAP1 FASN GPR107 PARK7 LSS ARF5 TMEM59 SNRNP200 TMEM147 EBNA1BP2 TTLL12 MKI67 ST13 SPAST BLMH KDM5B EIF4E2 FAT1 CNPY2 LOX TACC1 NCBP1 CTSC
CAPG HSPA1A NNT TCF3 WDR37 LEPROT AK2 RHOC PPP2R5C NME4 BLVRA CLSTN1 SPTBN2 DYNLT3 GRSF1 SOD1 SQLE POLR3D PSMA6 PLOD3 KYAT1 PPP2R5A NPTX1 SLC25A36 CREB3L2
LAMC1 HCCS PAM COMT COPA PAFAH1B3 UGDH TNRC6B P4HB CCNB2 FAM8A1 TPGS2 HMGN1 ACTB SLC39A8 VIM RPN2 HLA-J HMGN4 TRIM14 GORASP2 CLIC1 CYFIP1 FGFBP1 PSAP
FAM120A VEGFB RXYLT1 JTB RPIA SPG11 HYAL1 PLSCR1 ELP1 LGALS3BP ATP6V0C SERPINH1 AJAP1 UBE2B C6orf120 RABEPK TMED2 OSMR NPM3 SDC1 FOXK2 SLC16A3 MPHOSPH9 PIP4K2B SNRPB
NIPSNAP1 TSPAN3 TIMM8A DHRS7 KHDRBS1 INSIG1 PIK3C2A TPP2 GAL BAG2 MMUT KHSRP PLPP3 OSBPL8 CHSY1 TECR EFEMP1 ATP6V0B DNAJC13 ENSA ABCF2 GNB1 HSPA4 STARD7 CDK4
EIF3B DARS1 TUBA4A DPYSL2 C1D TUBA1A CDYL CSTF3 UBE2I PEX5 EPS15 SART1 ADGRE5 NIT1 EMP3 SEPTIN10 PA2G4 GAS1 MTFR1 SSR1 ENDOD1 SENP6 EPHB4 PSME2 SLC39A14
PLLP LEPROTL1 CCND3 AHSA1 RIN1 MEIS1 RTN4 MATK ARMC6 YWHAH HNRNPA3 PTDSS1 TMED10 KDM5C PTPRU PCBP1 NDUFA2 RPS6KA1 RIDA TES SVIL PEMT UBE2G1 TBL2 GFUS
NAP1L1 PARP1 NQO1 ST6GAL1 TMEM187 AURKA GCLC MID1 SIVA1 PEX3 THAP12 RPL22 CKS2 YME1L1 STAM SIGLEC6 SCARB1 CLASP1 CBX6 SRGN GPR37 GALNT1 JAG1 PGAP2 CYB5B
UBE2D3 PRKCI WWTR1 LYPLA1 TRIM2 HACL2 DAZAP2 ZBTB48 EIF4G2 TOP2A MAPKAPK2 UBE2E3 HSPB1 NUP50 STRAP G3BP2 ITGA6 LGALS1 BLCAP APP ICMT UQCRC1 FDFT1 MECP2 CLTC
